Organism: Homo sapiens
Source: Enrichr library LINCS L1000 Chem Pert
Set type: genes differentially expressed after treatment with a drug or compound
Resource: https://clue.io/

Up-regulated or higher (41):
- CXCR4 (C-X-C motif chemokine receptor 4)
- NQO2 (N-ribosyldihydronicotinamide:quinone dehydrogenase 2)
- ATP5PF (ATP synthase peripheral stalk subunit F6)
- PPP1R14B (protein phosphatase 1 regulatory inhibitor subunit 14B)
- PKLR (pyruvate kinase L/R)
- ITCH (itchy E3 ubiquitin protein ligase)
- IFT122 (intraflagellar transport 122)
- MYCBP2 (MYC binding protein 2)
- NRF1 (nuclear respiratory factor 1)
- EIF2B3 (eukaryotic translation initiation factor 2B subunit gamma)
- WSB2 (WD repeat and SOCS box containing 2)
- WNT7A (Wnt family member 7A)
- BMP3 (bone morphogenetic protein 3)
- GABPB1 (GA binding protein transcription factor subunit beta 1)
- IL16 (interleukin 16)
- ITPR1 (inositol 1,4,5-trisphosphate receptor type 1)
- PMP22 (peripheral myelin protein 22)
- INO80B (INO80 complex subunit B)
- RPA1 (replication protein A1)
- TCP11L1 (t-complex 11 like 1)
- DPF2 (double PHD fingers 2)
- ST3GAL6 (ST3 beta-galactoside alpha-2,3-sialyltransferase 6)
- GOLT1B (golgi transport 1B)
- DNM1L (dynamin 1L)
- OGT (O-linked N-acetylglucosamine (GlcNAc) transferase)
- GULP1 (GULP PTB domain containing engulfment adaptor 1)
- INTS9 (integrator complex subunit 9)
- NPEPL1 (aminopeptidase like 1)
- YIPF1 (Yip1 domain family member 1)
- MPZL1 (myelin protein zero like 1)
- ITGA2 (integrin subunit alpha 2)
- SOX11 (SRY-box transcription factor 11)
- GNB1L (G protein subunit beta 1 like)
- KCNMA1 (potassium calcium-activated channel subfamily M alpha 1)
- LHCGR (luteinizing hormone/choriogonadotropin receptor)
- C2CD5 (C2 calcium dependent domain containing 5)
- ENDOU (endonuclease, poly(U) specific)
- PGAM1 (phosphoglycerate mutase 1)
- REEP4 (receptor accessory protein 4)
- KCND3 (potassium voltage-gated channel subfamily D member 3)
- CHAC1 (ChaC glutathione specific gamma-glutamylcyclotransferase 1)

Down-regulated or lower (9):
CEP135, ALDH3A2, SPAG7, BRD4, ACRV1, ARHGAP15, GNL3L, DOP1A, H4C4

Gene set: CPC004 PC3 24H-phenolphthalein-10.0
